Organism: Homo sapiens
Source: Harmonizome dataset Tahoe Therapeutics Tahoe 100M Perturbation Atlas
Set type: drug perturbation
Association: gene-drug perturbation associations by differential expression of gene following drug perturbation
Measurement: gene expression by RNA-seq

Increased expression (100):
CEACAM5 PPP1R15A ZFAND3 ARHGAP32 MSI2 WARS1 KRT17 FNDC3B CTNND1 PTMA CTNNB1 MYH9 MYH14 HSP90AB1 MGAM2 KMT2C MYO5B CAMTA1 RNF145 COG5 KDM6A SNX13 YTHDC1 TES CALCOCO2
TNFRSF10B RAB11FIP1 KLF6 RHOA GPCPD1 CAMK2D SPAG9 BIRC3 ADAM17 GAREM1 DSPP KLHL24 UBE2H AFTPH ATF3 KIAA1671 STRN3 ZFC3H1 PTPRK USP3 LAMB3 KRT19 OGA GCNT3 KDM3A
MARK3 RHOB SREBF2 TNKS HELZ LPIN2 ARIH1 HNRNPA1 RAB6A UBA6 CCNY ATP11B FNBP4 PTPRJ PTK2 UBE2B TMEM45B YWHAH HIBADH RNASE1 ITCH UBE2K CBFA2T2 PICALM AREG
ESRP1 PLEKHA5 SUPT5H RPL13A RAD23B SF3A1 SRSF11 UBAC2 PPP1R12B ANXA1 TM9SF3 CSNK2A2 RAB18 SRP54 TCEA1 TNIP1 ITGB8 KLHL29 ANKRD36C SRRM1 SRRM2 UBR5 RBPJ GRB10 LUC7L2

Decreased expression (100):
GMDS, CEMIP, MAML2, HSP90B1, EHBP1, ASPH, GAPDH, FAT1, HSD17B12, ATP1B1, GPRC5A, FLNB, ITGA2, ITGA6, ANXA2, SHB, EMP1, IMMP2L, BCL2L1, LMO7, EEPD1, SPTBN1, TNIK, PGK1, WWC1,
POTEF, SERPINB1, TMEM123, NPSR1, AGR2, S100A10, RAD51B, ZC3H12B, LRBA, ATM, STAT1, ASAP2, EIF2AK2, PARP14, ACTN4, SLC2A1, LOC112694756, DSTN, ABCC3, ROCK2, EXOC4, EFNA5, YAP1, ATF7IP2, CDK6,
BPTF, EGLN3, PCDH7, SEPTIN9, RNF213, CYSTM1, KLF5, PTPN12, BACE2, RRBP1, AGAP1, POF1B, WWOX, INTS6, RALGAPA2, DIAPH2, ACTG1, AHNAK, APLP2, UBASH3B, EIF4G3, TPT1, LPIN1, PATJ, CANX,
HNRNPA2B1, SLC7A11, ANK3, NFIA, PDXDC1, TMTC2, KRT8, EPB41L1, IL1RAP, ECT2, MEIS2, SLC20A2, LMAN1, MBNL1, RAB1A, RPS8, HDLBP, CCND1, ATRX, MECOM, EPCAM, MTDH, PPIB, LIMA1, MKI67

Gene list: Pitavastatin (Calcium)_KATO III
Pitavastatin (Calcium) perturbation in KATO III cell line (Tahoe Therapeutics)
